Organism: Mus musculus
Source: Enrichr library HDSigDB Mouse 2021
Set type: gene signatures collected for Huntington's disease research
Resource: https://www.hdinhd.org/

Genes (33):
- Sub1 (SUB1 homolog, transcriptional regulator)
- Tkt (transketolase)
- Rgs4 (regulator of G-protein signaling 4)
- Ing1 (inhibitor of growth family, member 1)
- Cend1 (cell cycle exit and neuronal differentiation 1)
- Ppa1 (pyrophosphatase (inorganic) 1)
- Cngb1 (cyclic nucleotide gated channel beta 1)
- Opn1mw (opsin 1 (cone pigments), medium-wave-sensitive (color blindness, deutan))
- Eml3 (echinoderm microtubule associated protein like 3)
- Btg2 (BTG anti-proliferation factor 2)
- Kcnip4 (Kv channel interacting protein 4)
- Fut8 (fucosyltransferase 8)
- Mab21l1 (mab-21-like 1)
- Ankrd33 (ankyrin repeat domain 33)
- Ppef2 (protein phosphatase, EF hand calcium-binding domain 2)
- Mgll (monoglyceride lipase)
- Spock1 (sparc/osteonectin, cwcv and kazal-like domains proteoglycan 1)
- Impdh1 (inosine monophosphate dehydrogenase 1)
- Mpp4 (membrane protein, palmitoylated 4 (MAGUK p55 subfamily member 4))
- Tdrd7 (tudor domain containing 7)
- Bmerb1 (bMERB domain containing 1)
- Apba2 (amyloid beta precursor protein binding family A member 2)
- Crx (cone-rod homeobox)
- Pnkd (paroxysmal nonkinesiogenic dyskinesia)
- Unc119 (unc-119 lipid binding chaperone)
- Dpysl4 (dihydropyrimidinase-like 4)
- Pcp4l1 (Purkinje cell protein 4-like 1)
- Acadvl (acyl-Coenzyme A dehydrogenase, very long chain)
- Calb1 (calbindin 1)
- Pttg1ip (pituitary tumor-transforming 1 interacting protein)
- Basp1 (brain abundant, membrane attached signal protein 1)
- Gucd1 (guanylyl cyclase domain containing 1)
- Lhx2 (LIM homeobox protein 2)

Set: Genes Down-Regulated In Expression In Retina Of 3 Wk R7E Spinocerebellar Ataxia 7 Mice GSE3634
Study: GSE3634
